Organism: Homo sapiens
Source: Harmonizome dataset Tahoe Therapeutics Tahoe 100M Perturbation Atlas
Set type: drug perturbation
Association: gene-drug perturbation associations by differential expression of gene following drug perturbation
Measurement: gene expression by RNA-seq

Increased expression (100):
- GBE1 (1,4-alpha-glucan branching enzyme 1)
- SLC2A3 (solute carrier family 2 member 3)
- P4HA1 (prolyl 4-hydroxylase subunit alpha 1)
- ZNF292 (zinc finger protein 292)
- PABPC1 (poly(A) binding protein cytoplasmic 1)
- ESYT2 (extended synaptotagmin 2)
- ARHGEF12 (Rho guanine nucleotide exchange factor 12)
- KMT2E (lysine methyltransferase 2E (inactive))
- PHLDA1 (pleckstrin homology like domain family A member 1)
- KIZ (kizuna centrosomal protein)
- PCBP2 (poly(rC) binding protein 2)
- ANLN (anillin, actin binding protein)
- UBA6 (ubiquitin like modifier activating enzyme 6)
- LUC7L3 (LUC7 like 3 pre-mRNA splicing factor)
- PDGFA (platelet derived growth factor subunit A)
- PPFIBP1 (PPFIB scaffold protein 1)
- TXNIP (thioredoxin interacting protein)
- CD46 (CD46 molecule)
- TNS4 (tensin 4)
- AKAP9 (A-kinase anchoring protein 9)
- NDRG1 (N-myc downstream regulated 1)
- DIAPH3 (diaphanous related formin 3)
- OXR1 (oxidation resistance 1)
- RBPJ (recombination signal binding protein for immunoglobulin kappa J region)
- TEAD1 (TEA domain transcription factor 1)
- TOP2A (DNA topoisomerase II alpha)
- ITPR2 (inositol 1,4,5-trisphosphate receptor type 2)
- PGK1 (phosphoglycerate kinase 1)
- SMC4 (structural maintenance of chromosomes 4)
- XPO1 (exportin 1)
- ABHD2 (abhydrolase domain containing 2, acylglycerol lipase)
- AVL9 (AVL9 cell migration associated)
- DDIT4 (DNA damage inducible transcript 4)
- PCM1 (pericentriolar material 1)
- HSP90B1 (heat shock protein 90 beta family member 1)
- BIRC6 (baculoviral IAP repeat containing 6)
- USP34 (ubiquitin specific peptidase 34)
- CDK19 (cyclin dependent kinase 19)
- PHF21A (PHD finger protein 21A)
- PTEN (phosphatase and tensin homolog)
- KMT2C (lysine methyltransferase 2C)
- NT5C3A (5'-nucleotidase, cytosolic IIIA)
- LRCH1 (leucine rich repeats and calponin homology domain containing 1)
- NUP58 (nucleoporin 58)
- CDK8 (cyclin dependent kinase 8)
- FNIP1 (folliculin interacting protein 1)
- ZNF638 (zinc finger protein 638)
- ERO1A (endoplasmic reticulum oxidoreductase 1 alpha)
- YEATS2 (YEATS domain containing 2)
- GOLGA4 (golgin A4)
- OGA (O-GlcNAcase)
- KDM7A (lysine demethylase 7A)
- PTBP3 (polypyrimidine tract binding protein 3)
- ERRFI1 (ERBB receptor feedback inhibitor 1)
- ADAM17 (ADAM metallopeptidase domain 17)
- DDX17 (DEAD-box helicase 17)
- CMAS (cytidine monophosphate N-acetylneuraminic acid synthetase)
- MED13L (mediator complex subunit 13L)
- PFKFB4 (6-phosphofructo-2-kinase/fructose-2,6-biphosphatase 4)
- FYN (FYN proto-oncogene, Src family tyrosine kinase)
- ETNK1 (ethanolamine kinase 1)
- INSIG2 (insulin induced gene 2)
- PDE8A (phosphodiesterase 8A)
- SBF2 (SET binding factor 2)
- HELZ (helicase with zinc finger)
- RNMT (RNA guanine-7 methyltransferase)
- SKIC3 (SKI3 subunit of superkiller complex)
- PIK3C2A (phosphatidylinositol-4-phosphate 3-kinase catalytic subunit type 2 alpha)
- SETD5 (SET domain containing 5)
- RNF24 (ring finger protein 24)
- PCCA (propionyl-CoA carboxylase subunit alpha)
- BAZ2A (bromodomain adjacent to zinc finger domain 2A)
- BRWD3 (bromodomain and WD repeat domain containing 3)
- PPP2R5C (protein phosphatase 2 regulatory subunit B'gamma)
- N4BP2L2 (NEDD4 binding protein 2 like 2)
- PHIP (PHIP subunit of CUL4-Ring ligase complex)
- NIPSNAP2 (nipsnap homolog 2)
- PDK3 (pyruvate dehydrogenase kinase 3)
- PRKRIP1 (PRKR interacting protein 1)
- MIS18BP1 (MIS18 binding protein 1)
- MGAT5 (alpha-1,6-mannosylglycoprotein 6-beta-N-acetylglucosaminyltransferase)
- KTN1 (kinectin 1)
- HNRNPA1 (heterogeneous nuclear ribonucleoprotein A1)
- COPA (coat protein complex I subunit alpha)
- MSN (moesin)
- CBX5 (chromobox 5)
- TPD52 (tumor protein D52)
- USP33 (ubiquitin specific peptidase 33)
- POFUT4 (protein O-fucosyltransferase 4)
- WASF2 (WASP family member 2)
- APOLD1 (apolipoprotein L domain containing 1)
- BNIP3L (BCL2 interacting protein 3 like)
- MARK3 (microtubule affinity regulating kinase 3)
- DYNC2I1 (dynein 2 intermediate chain 1)
- CDCP1 (CUB domain containing protein 1)
- UGCG (UDP-glucose ceramide glucosyltransferase)
- PKM (pyruvate kinase M1/2)
- UBR2 (ubiquitin protein ligase E3 component n-recognin 2)
- ZMYM2 (zinc finger MYM-type containing 2)
- CEP57 (centrosomal protein 57)

Decreased expression (100):
NKD1 TPT1 CDH13 DCBLD2 VCL LMO7 TMSB10 SPATA13 ANXA2 CCND1 RPL35A LOC102724023 EZR ACTG1 DDX5 ACTN4 SYT1 CDK6 SMURF2 GMDS INTS6 NCEH1 RPLP1 SNTB1 FRMD5
TNS3 FTL PDE4D HSPA5 BCL2L1 GNB1 RPL23 IMMP2L RPL26 PTMA SQSTM1 MTAP DST RPS24 SLC38A2 KRT18 ARIH1 RPS19 RPS8 RALY IARS1 GCLC EGR1 HNRNPA2B1 AHNAK
PLEC MTHFD1L CTDSPL RPL4 RPL31 RAB7A RABGEF1 COBL YWHAE TBC1D8 RPL12 STT3B RPL38 SMAD3 RPS27A NOP56 SLC38A1 NPM1 HSPA8 SPTBN1 AGAP1 MYO1E TMEM163 FUS RPL13A
SMYD3 XRN2 NPAS2 EIF1 EMP1 LAMA4 NAV2 CMSS1 DDX56 CALM2 HNRNPU RUNX1 RSL1D1 IER3 MYC RPL36A WDR43 TBL1XR1 GNL3L IPO7 TRMT11 SLC5A3 EFNB2 RAD51B EIF3A

Gene set: Carbidopa (monohydrate)_SW480
Carbidopa (monohydrate) perturbation in SW480 cell line (Tahoe Therapeutics)
